Organism: Homo sapiens
Source: Enrichr library LINCS L1000 Chem Pert
Set type: genes differentially expressed after treatment with a drug or compound
Resource: https://clue.io/

Up-regulated or higher (104):
PAF1, ATAD2, ADAMTS8, PPARG, ZYX, ZNF79, C2CD5, ZRSR2, MARK1, AFTPH, CDKN2D, ZZEF1, DPF2, ERLIN2, AKT1, CNOT4, CD55, COPS8, CHL1, ASRGL1, ZNHIT2, CAPN9, ZNHIT6, MNAT1, HYAL4,
WASHC3, ZXDB, ZNRF4, CES2, ATF4, ACTB, SASH3, ZSCAN16, COPS7B, ZNHIT3, CHCHD7, ADH5, ZWINT, ARHGAP35, AURKA, JUN, ASCL1, TAF1D, ASS1, PPFIBP2, WBP1L, CD207, TCP11L1, ABI2, BICD1,
REEP5, PAK4, ZNF787, ABCA6, CXCL9, DCAF11, ACKR4, NPHP4, DLAT, COLQ, COQ8A, BMP8B, ZWILCH, SYNE2, PRKCI, HDAC6, BMP3, CAMSAP1, NRF1, SKIC2, AKAP13, ARHGEF18, ITGA7, AP1S1, C5,
KCND3, CHM, CASC3, ALG8, IL22RA1, ZNF783, ZSCAN12, GRIN1, ICAM2, FUS, GJD2, ZKSCAN5, ADD3, H2BC8, ISYNA1, HDC, CBLL1, ATF2, HDGFL3, APOE, PPIA, EBNA1BP2, KLHL26, SORBS3, CA4,
ACO2, XPNPEP2, FBXO9, ANGPT2

Down-regulated or lower (49):
AAGAB, ADRA1A, ANO10, AQP1, ARHGAP28, ARL1, BATF, BMP1, CA12, CACYBP, CBFA2T2, CCND3, CDK10, CDK17, CDK2, CENPM, CENPS, CLTA, CR2, DDX5, DLGAP1, DNAJC9, ECD, ECEL1, EED,
EIF4A1, EP400, FAM234B, FERMT2, FHL2, FKBP4, GMIP, HAL, HNRNPH2, HNRNPH3, HROB, ITGA2B, KARS1, KATNA1, MYL9, NOTCH1, NTRK2, OR10J1, OXCT1, RPN1, SPDL1, TIMM17B, ZMIZ1, ZNF443

Gene set: CPC006 VCAP 6H-valdecoxib-177.6
